Organism: Homo sapiens
Source: Enrichr library LINCS L1000 Chem Pert Consensus Sigs
Set type: genes differentially expressed after treatment with a drug or compound
Resource: https://maayanlab.cloud/sigcom-lincs/#/Download

Up-regulated or higher (246):
DUSP6, BCAT1, CAV1, MAGEA12, G0S2, AKAP9, VWF, HSPA1A, ADIRF, GNA13, CBX1, DDX39A, TAGLN2, SEC14L1, CLTB, RGS2, ASNS, MAGEA6, TSC22D1, NGRN, NAMPT, SERTAD2, APOBEC3B, VDAC1, MAFF,
MT2A, MT1HL1, MARCKS, FOSL1, PELI1, CXCL3, MET, EGR1, ITGB1BP1, PDGFC, S100A11, RBP1, NVL, SNX11, DOCK9, EGR3, DDIT3, DDAH1, TFF3, PAWR, SCGB2A1, TIMP3, NCF4, FOSB, CCDC86,
DLC1, TCP1, BIRC3, HBB, RGS4, ACD, SLC20A1, HMOX1, CAV2, SLC35F2, AGR2, ANXA3, SGK1, HSPA8, SERPINE1, S100P, NAV2, JUN, BAG3, MCM3AP, NT5E, CTTN, SLC25A13, LTBP1, MT1X,
TSPAN13, IFRD1, PRRX1, TMEM158, DUSP5, ATF3, EPS8, FHOD1, ITPR3, CALML5, C5AR1, GADD45A, GLRX2, STK17A, SCGB2A2, TIAM1, MYO1B, MAFB, NUP58, NAV3, IER5, MT1G, MT1F, CHN1, PFKFB3,
MT1H, DNAJB2, SNAPC1, IER2, BTG3, ID2, ID3, TRIB1, HTATIP2, NR3C1, ANXA1, NELL2, C2CD2, BCL2A1, GRB10, NOSIP, CRYAB, PLAUR, CXCL14, FXYD5, FOS, HERPUD1, UBE2C, FOXD1, POPDC3,
ST6GALNAC2, KLF6, HSP90AA1, SPRY2, MAGEA3, DUSP2, CD55, CCR7, MS4A1, TUBB2A, GADD45B, GEM, THBD, PEA15, CRISP3, SYNJ2, PSMC4, LGALS3, MT1E, AXL, DNAJB1, NEDD9, MFAP3L, MAGEA1, NR4A1,
NFKBIB, LSG1, ARHGEF2, DUSP1, PMAIP1, PPP1R15A, SAMSN1, LPXN, ASAP2, CCN1, MEF2C, ADAMTS1, ANPEP, MMP1, GATA2, LAPTM5, LAMC2, UFD1, SH3BGRL3, MGLL, MUC1, RHOB, BASP1, LIMS1, IER3,
JUNB, ARL14, HSPH1, HSPA6, SF3A2, ACTN4, RND3, GALNT6, POLR2I, SWAP70, EZR, DST, S100A7, CACYBP, RELB, HPCAL1, JMJD6, MAP7D1, RGS1, DNAJC2, COTL1, FHL2, PBK, ZFP36L1, ADGRF5,
DNAJB4, ZEB1, DONSON, CEBPB, TWIST1, MT1M, PLEK2, VPS37B, KRT81, EPHB2, MMP3, KLF2, GABPB1, TFPI2, MLPH, CHORDC1, RGCC, THBS1, HOXB7, TNFRSF12A, ID1, SIK1, CXCL2, CSNK1A1, TGFB1I1,
KLF4, PLIN2, POU2AF1, WAC, CCN2, GOLIM4, CXCL8, MLLT11, DKK1, PTX3, RGS16, CDKN2A, RFTN1, ELL2, SRGN, CCNE2, SPAG9, TPBG, PFDN2, MICAL2, GPRC5A

Down-regulated or lower (246):
FGG, ECHDC3, GPX3, SOD2, RPS4Y1, CALR, FLT3, ADGRE5, FGA, KCTD3, CP, CYB5A, PUF60, CMTM6, CA12, DUSP9, DCN, KLK11, NSG1, CYP1B1, CELSR2, ZFP36L2, SUCLG2, ARHGEF3, FGB,
HNMT, IKZF1, NPY, LIMK2, LGR4, TXNIP, SOBP, GPER1, GSTA1, TNFRSF1A, GATM, TCFL5, ATP6AP2, CELSR1, EIF2S3, FXYD2, MAF, FBLN1, IDH1, CALB1, APOA1, ERMP1, DGAT1, HOXA10, GPATCH8,
GCLC, FZD5, E2F2, MREG, UBXN2B, GSTM3, RBM47, TST, KDM5D, ADD3, NRIP1, TBL1X, CD99, FKBP1B, TMEM165, NPY1R, SESN1, ASGR1, CHST2, STAT1, ALDH7A1, EIF5A, CBR4, KRT14, SLC47A1,
CYFIP2, APOB, SMAD1, ZBED1, GLUD1, BST2, NAP1L3, FGFR4, ARMCX2, SERPINI1, BMPR1A, ANK2, HPN, HACD3, RECK, AFP, PRCP, HMGCS1, FSD1, ID4, EIF1AY, RAB2A, SPINK2, VAMP1, IMPA2,
CPS1, LRP2, PBX3, PGAM1, PBXIP1, MGAT2, DNALI1, ALDH3A2, ABAT, UGDH, MAOB, PDLIM2, SLC25A6, PDZK1, GJB1, CHCHD7, ANG, COL14A1, MST1, F13A1, PRKCB, PIK3C2B, ALDH5A1, TM7SF2, CASP2,
SRD5A1, SLC16A1, IL1RN, NIPSNAP1, PPP1CC, MSRB1, ACTA2, IFITM1, ORAI3, SMARCA1, ADO, CISD1, IL6R, PLOD2, KLHL21, MAGED1, SH3BGRL, NDN, PIP4K2B, SREBF1, AMDHD2, ACAA1, GALNT3, HPD, TSPAN6,
GPM6A, G3BP1, GNAL, GREB1, TRIM14, SC5D, DIO1, PEG3, CD46, SLC16A4, GYG2, TESC, TBC1D16, GSTT1, CRYBG1, MPPED2, LGALS3BP, PTHLH, ZNF264, GAMT, C1RL, DHRS1, UBP1, AGT, CPVL,
RNF128, ERBB2, SLC1A1, MYB, C2CD5, CTNNB1, NPTN, NME5, CTSB, CYBA, KRT13, PAH, SORL1, F5, LRIG1, NPR1, GOLGA8A, HACL2, ST6GAL1, KCND3, STK32B, AP1M2, B4GAT1, STON1, TF,
GAS1, MFF, PTGER3, BBX, MAOA, CARHSP1, IL17RB, PCP4, APOH, HSD17B11, VSNL1, ATMIN, BCL11A, KCNE4, QDPR, RHCG, PCCB, GPX2, FOXA1, UGT2B28, SPON1, MME, ADCY9, AKAP7, SELENOP,
ASPH, SFRP4, TSPYL1, GCA, MSMO1, AHCY, AK4, SSBP2, SORD, RAB5B, TTC38, IGFBP2, LIPA, FUT7, CFB, MYH10, LDLR, HS3ST1, TMX4, ITIH2, HADH

Gene list: Thiram
